# REGORAFENIB

Organism: Homo sapiens
Source: PTMsigDB
Category: sites that change under a drug in P100 assays

Proteins with sites that go up (137):
- AKAP12 (A-kinase anchoring protein 12): S514 up
- EIF4G2 (eukaryotic translation initiation factor 4 gamma 2): T508 up
- CAAP1 (caspase activity and apoptosis inhibitor 1): S312 up
- CAST (calpastatin): S34 up
- MTA1 (metastasis associated 1): T564 up
- SREK1 (splicing regulatory glutamic acid and lysine rich protein 1): T363 up
- HNRNPLL (heterogeneous nuclear ribonucleoprotein L like): S68 up
- UBAP2 (ubiquitin associated protein 2): S473 up
- KIF1A (kinesin family member 1A): S1370 up
- ZNF24 (zinc finger protein 24): S274 up
- ATG9A (autophagy related 9A): S735 up
- TK1 (thymidine kinase 1): S231 up
- HNRNPM (heterogeneous nuclear ribonucleoprotein M): S701 up; S618 up
- RBM3 (RNA binding motif protein 3): Y146 up
- CLASP2 (cytoplasmic linker associated protein 2): S489 up
- HNRNPA2B1 (heterogeneous nuclear ribonucleoprotein A2/B1): S225 up
- NOC2L (NOC2 like nucleolar associated transcriptional repressor): S56 up
- HUWE1 (HECT, UBA and WWE domain containing E3 ubiquitin protein ligase 1): S1084 up
- APC (APC regulator of Wnt signaling pathway): S2533 up; S2535 up
- KLC4 (kinesin light chain 4): S554 up
- UBTF (upstream binding transcription factor): S389 up
- PDS5B (PDS5 cohesin associated factor B): S1383 up
- WDR43 (WD repeat domain 43): T394 up
- RBM20 (RNA binding motif protein 20): S679 up
- SMNDC1 (survival motor neuron domain containing 1): S201 up
- RPS18 (ribosomal protein S18): S2 up
- KIF23 (kinesin family member 23): T450 up
- UTP3 (UTP3 small subunit processome component): S365 up
- RPS8 (ribosomal protein S8): T130 up
- CTCF (CCCTC-binding factor): T374 up; T518 up
- MYO15B (myosin XVB): S921 up
- GON4L (gon-4 like): S1255 up
- CDC20 (cell division cycle 20): T70 up
- RBM15 (RNA binding motif protein 15): S765 up
- HNRNPU (heterogeneous nuclear ribonucleoprotein U): S26 up; S4 up
- MYO18B (myosin XVIIIB): S2495 up
- TNS1 (tensin 1): T775 up
- NDRG3 (NDRG family member 3): S341 up
- SRGAP2 (SLIT-ROBO Rho GTPase activating protein 2): S916 up
- TSC2 (TSC complex subunit 2): S1411 up
- SAFB2 (scaffold attachment factor B2): S444 up
- TRIM24 (tripartite motif containing 24): S811 up
- SIK2 (salt inducible kinase 2): S587 up
- SPAG1 (sperm associated antigen 1): S423 up
- PPHLN1 (periphilin 1): S205 up
- PPP1R14B (protein phosphatase 1 regulatory inhibitor subunit 14B): S32 up
- TLE1 (TLE family member 1, transcriptional corepressor): S286 up
- PITPNM3 (PITPNM family member 3): S321 up
- PATJ (PATJ crumbs cell polarity complex component): T335 up
- BAD (BCL2 associated agonist of cell death): S118 up
- HSPH1 (heat shock protein family H (Hsp110) member 1): T700 up
- RBM26 (RNA binding motif protein 26): S127 up
- ZNF592 (zinc finger protein 592): S322 up
- EBAG9 (estrogen receptor binding site associated antigen 9): S36 up
- ZC3H18 (zinc finger CCCH-type containing 18): S868 up
- SIN3A (SIN3 transcription regulator family member A): S860 up
- DOCK7 (dedicator of cytokinesis 7): S2129 up
- VASP (vasodilator stimulated phosphoprotein): S239 up
- NUMA1 (nuclear mitotic apparatus protein 1): S1225 up
- RBM12B (RNA binding motif protein 12B): S575 up
- ANLN (anillin, actin binding protein): S449 up
- NOP2 (NOP2 nucleolar protein): S732 up
- MTFR1L (mitochondrial fission regulator 1 like): S238 up
- HJURP (Holliday junction recognition protein): S412 up
- INCENP (inner centromere protein): S446 up
- SH3GL1 (SH3 domain containing GRB2 like 1, endophilin A2): S288 up
- ZNF460 (zinc finger protein 460): S275 up
- PRP4K (pre-mRNA processing factor kinase PRP4K): S277 up; Y849 up
- TP53BP1 (tumor protein p53 binding protein 1): S1094 up
- SLC4A1AP (solute carrier family 4 member 1 adaptor protein): S82 up
- GOLGA4 (golgin A4): S71 up
- JPT1 (Jupiter microtubule associated homolog 1): S87 up
- DSTN (destrin, actin depolymerizing factor): S3 up
- SNX1 (sorting nexin 1): S188 up
- SURF6 (surfeit 6): T229 up
- FOXN3 (forkhead box N3): S448 up
- HP1BP3 (heterochromatin protein 1 binding protein 3): T51 up
- ABCC1 (ATP binding cassette subfamily C member 1 (ABCC1 blood group)): S930 up
- DPYSL3 (dihydropyrimidinase like 3): T509 up
- PPIG (peptidylprolyl isomerase G): S687 up
- DLGAP5 (DLG associated protein 5): S830 up
- RNPEP (arginyl aminopeptidase): S7 up
- SEPTIN9 (septin 9): S85 up
- EDC4 (enhancer of mRNA decapping 4): S844 up
- CLIP1 (CAP-Gly domain containing linker protein 1): S204 up
- YTHDC1 (YTH N6-methyladenosine RNA binding protein C1): S424 up
- DYNC1LI2 (dynein cytoplasmic 1 light intermediate chain 2): S383 up
- NUDCD3 (NudC domain containing 3): S355 up
- NUP107 (nucleoporin 107): T46 up
- ATG16L1 (autophagy related 16 like 1): S268 up; S287 up
- LDB1 (LIM domain binding 1): S302 up
- CUL4B (cullin 4B): S193 up
- CKAP4 (cytoskeleton associated protein 4): S17 up
- BUB1B (BUB1 mitotic checkpoint serine/threonine kinase B): S543 up
- IGF2R (insulin like growth factor 2 receptor): S2409 up
- ZC2HC1A (zinc finger C2HC-type containing 1A): S292 up
- MEIS1 (Meis homeobox 1): S196 up
- MDC1 (mediator of DNA damage checkpoint 1): S168 up
- WRNIP1 (WRN helicase interacting protein 1): S65 up
- PEAK1 (pseudopodium enriched atypical kinase 1): S281 up
- WASL (WASP like actin nucleation promoting factor): S430 up
- USP24 (ubiquitin specific peptidase 24): S1299 up
- PPP1R35 (protein phosphatase 1 regulatory subunit 35): S52 up
- NFRKB (nuclear factor related to kappaB binding protein): S298 up
- EIF3F (eukaryotic translation initiation factor 3 subunit F): S258 up
- GEMIN7 (gem nuclear organelle associated protein 7): T3 up
- PSMC3 (proteasome 26S subunit, ATPase 3): S9 up
- BBX (BBX high mobility group box domain containing): S243 up
- CDCA3 (cell division cycle associated 3): S29 up
- ITGB4 (integrin subunit beta 4): S1474 up
- CLASP1 (cytoplasmic linker associated protein 1): S646 up
- HRC (histidine rich calcium binding protein): S221 up
- SELENON (selenoprotein N): S13 up
- ZYX (zyxin): S267 up
- LEMD2 (LEM domain nuclear envelope protein 2): S499 up
- PPP1R12A (protein phosphatase 1 regulatory subunit 12A): S507 up; T696 up
- HIRIP3 (HIRA interacting protein 3): S530 up
- NOPCHAP1 (NOP protein chaperone 1): S48 up
- SRRM1 (serine and arginine repetitive matrix 1): S450 up
- AHNAK (AHNAK nucleoprotein): S5552 up; S559 up; S5763 up
- MAP4 (microtubule associated protein 4): S825 up
- MAST2 (microtubule associated serine/threonine kinase 2): S1429 up
- PPFIBP1 (PPFIB scaffold protein 1): S37 up
- CWC22 (CWC22 spliceosome associated protein): S829 up
- CDYL (chromodomain Y like): S149 up
- RNF20 (ring finger protein 20): S138 up
- NHSL3 (NHS like 3): S959 up
- MAP7D1 (MAP7 domain containing 1): S399 up
- MCM3 (minichromosome maintenance complex component 3): S711 up
- PIMREG (PICALM interacting mitotic regulator): S129 up; T74 up
- NOLC1 (nucleolar and coiled-body phosphoprotein 1): S623 up
- PRRC2C (proline rich coiled-coil 2C): S1013 up
- PPP1R18 (protein phosphatase 1 regulatory subunit 18): S530 up
- AKAP13 (A-kinase anchoring protein 13): S1565 up
- MAP1B (microtubule associated protein 1B): T1949 up
- NUCLEOLIN (nucleolin multifunctional protein): S619 up
- DYNC1LI1 (dynein cytoplasmic 1 light intermediate chain 1): S487 up; S510 up

Proteins with sites that go down (67):
- PLEKHA5 (pleckstrin homology domain containing A5): S855 down
- MAPRE3 (microtubule associated protein RP/EB family member 3): S162 down
- DNMT3A (DNA methyltransferase 3 alpha): S105 down
- PARN (poly(A)-specific ribonuclease): S163 down
- TFAP4 (transcription factor AP-4): S124 down
- ZC3H13 (zinc finger CCCH-type containing 13): S1210 down
- CEP68 (centrosomal protein 68): S478 down
- MVB12A (multivesicular body subunit 12A): S232 down
- IGF2BP3 (insulin like growth factor 2 mRNA binding protein 3): S184 down
- FOXK1 (forkhead box K1): S101 down
- PNISR (PNN interacting serine and arginine rich protein): S211 down
- MICAL1 (microtubule associated monooxygenase, calponin and LIM domain containing 1): S617 down
- PKN2 (protein kinase N2): S497 down
- BCLAF1 (BCL2 associated transcription factor 1): S496 down
- DPYSL2 (dihydropyrimidinase like 2): T514 down
- NUMB (NUMB endocytic adaptor protein): S295 down
- TJAP1 (tight junction associated protein 1): S531 down
- A9Z1X7: S547 down
- MYOF (myoferlin): S1915 down
- RPLP1 (ribosomal protein lateral stalk subunit P1): S104 down
- EPB41L3 (erythrocyte membrane protein band 4.1 like 3): S99 down
- TCOF1 (treacle ribosome biogenesis factor 1): S233 down
- AKIRIN2 (akirin 2): S21 down
- PKP3 (plakophilin 3): S314 down; S238 down
- SYNPO2 (synaptopodin 2): T755 down
- MYH9 (myosin heavy chain 9): S1943 down
- ABI1 (abl interactor 1): S225 down
- CDC42EP4 (CDC42 effector protein 4): S292 down
- PKN1 (protein kinase N1): S495 down
- SYNPO (synaptopodin): S754 down
- CCNT2 (cyclin T2): S480 down
- NECTIN2 (nectin cell adhesion molecule 2): T459 down
- THRAP3 (thyroid hormone receptor associated protein 3): S672 down
- NELFE (negative elongation factor complex member E): S115 down
- CNOT12 (CCR4-NOT transcription complex subunit 12): S691 down
- STAU2 (staufen double-stranded RNA binding protein 2): S455 down
- GSK3A (glycogen synthase kinase 3 alpha): Y279 down
- ZSCAN29 (zinc finger and SCAN domain containing 29): S153 down
- HSPB1 (heat shock protein family B (small) member 1): S78 down
- BZW1 (basic leucine zipper and W2 domains 1): S411 down; S413 down
- TRA2B (transformer 2 beta homolog): T201 down
- LRRFIP1 (LRR binding FLII interacting protein 1): S120 down
- NRDC (nardilysin convertase): S94 down
- IRF2BPL (interferon regulatory factor 2 binding protein like): S659 down
- NUP160 (nucleoporin 160): S1157 down
- TERF2IP (TERF2 interacting protein): S203 down
- LARP7 (La ribonucleoprotein 7, transcriptional regulator): S261 down
- STK10 (serine/threonine kinase 10): S454 down
- DTL (denticleless E3 ubiquitin protein ligase adapter): T429 down
- NUMBL (NUMB like endocytic adaptor protein): S324 down; S224 down
- ATXN1L (ataxin 1 like): S615 down
- MAP7 (microtubule associated protein 7): S202 down
- PARD3 (par-3 family cell polarity regulator): S174 down
- ERRFI1 (ERBB receptor feedback inhibitor 1): S369 down
- TXLNA (taxilin alpha): S515 down
- ILF3 (interleukin enhancer binding factor 3): S382 down
- LEO1 (LEO1 component of Paf1/RNA polymerase II complex): S630 down
- EIF5B (eukaryotic translation initiation factor 5B): S164 down; S113 down
- DNAJC5 (DnaJ heat shock protein family (Hsp40) member C5): S10 down
- MSL1 (MSL complex subunit 1): S126 down
- WDR70 (WD repeat domain 70): S638 down
- LIMA1 (LIM domain and actin binding 1): S374 down
- CDK11B (cyclin dependent kinase 11B): T595 down
- SORT1 (sortilin 1): S825 down
- IRS1 (insulin receptor substrate 1): S1101 down
- EIF4G1 (eukaryotic translation initiation factor 4 gamma 1): S1596 down
- ILKAP (ILK associated serine/threonine phosphatase): S13 down

Proteins with sites that go both ways (13):
- ACIN1 (apoptotic chromatin condensation inducer 1): S216 down; S825 up
- GIGYF2 (GRB10 interacting GYF protein 2): S236 down; S30 up
- LARP1 (La ribonucleoprotein 1, translational regulator): S521 down; S143 up; S824 up
- LMNA (lamin A/C): S282 down; S404 up
- LMNB1 (lamin B1): S23 up; S391 down
- MARCKSL1 (MARCKS like 1): S36 up; T148 down
- MKI67 (marker of proliferation Ki-67): S1636 up; S2588 up; S1207 up; S374 up; S1679 down
- NPM1 (nucleophosmin 1): S254 up; S139 up; S88 down; S4 up
- PHLDB1 (pleckstrin homology like domain family B member 1): S419 down; S461 down; S563 up
- PLEC (plectin): S21 up; S4382 up; S1721 down
- RSL1D1 (ribosomal L1 domain containing 1): S361 up; S427 down
- SRRM2 (serine/arginine repetitive matrix 2): T2289 down; S2449 up
- TNIP1 (TNFAIP3 interacting protein 1): S442 down; S403 up
